CPC006 HA1E 6H-nsc 95397-10.0
Homo sapiens, Enrichr library LINCS L1000 Chem Pert

Set type: genes differentially expressed after treatment with a drug or compound
Resource: https://clue.io/

Up-regulated or higher (135):
- AASS (aminoadipate-semialdehyde synthase)
- ABAT (4-aminobutyrate aminotransferase)
- ABCA1 (ATP binding cassette subfamily A member 1)
- ABCA4 (ATP binding cassette subfamily A member 4)
- ABHD2 (abhydrolase domain containing 2, acylglycerol lipase)
- ACTG1 (actin gamma 1)
- ADCYAP1 (adenylate cyclase activating polypeptide 1)
- ADH5 (alcohol dehydrogenase 5 (class III), chi polypeptide)
- ADRA1A (adrenoceptor alpha 1A)
- AKAP8L (A-kinase anchoring protein 8 like)
- AKR1B1 (aldo-keto reductase family 1 member B)
- ALDH3A1 (aldehyde dehydrogenase 3 family member A1)
- ALDOB (aldolase, fructose-bisphosphate B)
- AMDHD2 (amidohydrolase domain containing 2)
- AMZ2 (archaelysin family metallopeptidase 2)
- ANKRD12 (ankyrin repeat domain 12)
- ANP32A (acidic nuclear phosphoprotein 32 family member A)
- AP2S1 (adaptor related protein complex 2 subunit sigma 1)
- APEH (acylaminoacyl-peptide hydrolase)
- APMAP (adipocyte plasma membrane associated protein)
- APOE (apolipoprotein E)
- APOO (apolipoprotein O)
- AQP1 (aquaporin 1 (Colton blood group))
- ARHGAP28 (Rho GTPase activating protein 28)
- ARL4C (ARF like GTPase 4C)
- ASB4 (ankyrin repeat and SOCS box containing 4)
- ASMTL (acetylserotonin O-methyltransferase like)
- ASRGL1 (asparaginase and isoaspartyl peptidase 1)
- ATP2B3 (ATPase plasma membrane Ca2+ transporting 3)
- ATP5F1D (ATP synthase F1 subunit delta)
- ATXN10 (ataxin 10)
- AURKA (aurora kinase A)
- B3GALT1 (beta-1,3-galactosyltransferase 1)
- BNC2 (basonuclin zinc finger protein 2)
- BSPRY (B-box and SPRY domain containing)
- C11ORF48
- CABP5 (calcium binding protein 5)
- CARMIL1 (capping protein regulator and myosin 1 linker 1)
- CASP1 (caspase 1)
- CCHCR1 (coiled-coil alpha-helical rod protein 1)
- CCL25 (C-C motif chemokine ligand 25)
- CD81 (CD81 molecule)
- CDC14B (cell division cycle 14B)
- CDH3 (cadherin 3)
- CDHR1 (cadherin related family member 1)
- CEP76 (centrosomal protein 76)
- CEP97 (centrosomal protein 97)
- CFH (complement factor H)
- CGGBP1 (CGG triplet repeat binding protein 1)
- CLN3 (CLN3 lysosomal/endosomal transmembrane protein, battenin)
- CMAS (cytidine monophosphate N-acetylneuraminic acid synthetase)
- CNTN1 (contactin 1)
- COL1A1 (collagen type I alpha 1 chain)
- CPD (carboxypeptidase D)
- CREB3L1 (cAMP responsive element binding protein 3 like 1)
- CTF1 (cardiotrophin 1)
- CTRB2 (chymotrypsinogen B2)
- CYP2W1 (cytochrome P450 family 2 subfamily W member 1)
- DDX18 (DEAD-box helicase 18)
- DERA (deoxyribose-phosphate aldolase)
- DGKG (diacylglycerol kinase gamma)
- DICER1 (dicer 1, ribonuclease III)
- DNAH9 (dynein axonemal heavy chain 9)
- DPM2 (dolichyl-phosphate mannosyltransferase subunit 2, regulatory)
- DSG2 (desmoglein 2)
- DTL (denticleless E3 ubiquitin protein ligase adapter)
- DTNB (dystrobrevin beta)
- DYNC1LI1 (dynein cytoplasmic 1 light intermediate chain 1)
- EHD2 (EH domain containing 2)
- EMC7 (ER membrane protein complex subunit 7)
- ENPP1 (ectonucleotide pyrophosphatase/phosphodiesterase 1)
- EP300 (EP300 lysine acetyltransferase)
- EPOR (erythropoietin receptor)
- ERGIC3 (ERGIC and golgi 3)
- ERLIN1 (ER lipid raft associated 1)
- ESR1 (estrogen receptor 1)
- FBXO9 (F-box protein 9)
- FERRY3 (FERRY endosomal RAB5 effector complex subunit 3)
- FN1 (fibronectin 1)
- FNBP1 (formin binding protein 1)
- FOXC2 (forkhead box C2)
- FUT1 (fucosyltransferase 1 (H blood group))
- GAPDH (glyceraldehyde-3-phosphate dehydrogenase)
- GZMA (granzyme A)
- HCG26 (HLA complex group 26)
- HDC (histidine decarboxylase)
- HEMK1 (HemK methyltransferase 1, mitochondrial release factors N(5)-glutamine)
- HIGD1B (HIG1 hypoxia inducible domain family member 1B)
- HLA-DRA (major histocompatibility complex, class II, DR alpha)
- HNF4G (hepatocyte nuclear factor 4 gamma)
- HSD17B11 (hydroxysteroid 17-beta dehydrogenase 11)
- HSP90B1 (heat shock protein 90 beta family member 1)
- HSPH1 (heat shock protein family H (Hsp110) member 1)
- IGHM (immunoglobulin heavy constant mu)
- JPT2 (Jupiter microtubule associated homolog 2)
- KIF5C (kinesin family member 5C)
- KXD1 (KxDL motif containing 1)
- LAP3 (leucine aminopeptidase 3)
- LSM14A (LSM14A mRNA processing body assembly factor)
- MELK (maternal embryonic leucine zipper kinase)
- MLEC (malectin)
- MNAT1 (MNAT1 component of CDK activating kinase)
- MPIG6B (megakaryocyte and platelet inhibitory receptor G6b)
- NOSIP (nitric oxide synthase interacting protein)
- NR0B1 (nuclear receptor subfamily 0 group B member 1)
- NR0B2 (nuclear receptor subfamily 0 group B member 2)
- NREP (neuronal regeneration related protein)
- NUDT21 (nudix hydrolase 21)
- PAX4 (paired box 4)
- PCCB (propionyl-CoA carboxylase subunit beta)
- PHGDH (phosphoglycerate dehydrogenase)
- PHKB (phosphorylase kinase regulatory subunit beta)
- PLCE1 (phospholipase C epsilon 1)
- POLD4 (DNA polymerase delta 4, accessory subunit)
- PTK2B (protein tyrosine kinase 2 beta)
- RBM15B (RNA binding motif protein 15B)
- REG1CP (regenerating family member 1 gamma, pseudogene)
- REX1BD (required for excision 1-B domain containing)
- RFC2 (replication factor C subunit 2)
- RGS9 (regulator of G protein signaling 9)
- RITA1 (RBPJ interacting and tubulin associated 1)
- SH3BP5 (SH3 domain binding protein 5)
- SIRT3 (sirtuin 3)
- SMC1A (structural maintenance of chromosomes 1A)
- SMNDC1 (survival motor neuron domain containing 1)
- SNCA (synuclein alpha)
- SYK (spleen associated tyrosine kinase)
- SYNGR3 (synaptogyrin 3)
- TBC1D1 (TBC1 domain family member 1)
- TRIM13 (tripartite motif containing 13)
- UBE2C (ubiquitin conjugating enzyme E2 C)
- UBQLN2 (ubiquilin 2)
- URI1 (URI1 prefoldin like chaperone)
- VWA7 (von Willebrand factor A domain containing 7)
- ZNF586 (zinc finger protein 586)

Down-regulated or lower (81):
- KDSR (3-ketodihydrosphingosine reductase)
- CUL4B (cullin 4B)
- BHMT2 (betaine--homocysteine S-methyltransferase 2)
- ID4 (inhibitor of DNA binding 4)
- PPIG (peptidylprolyl isomerase G)
- DLGAP1 (DLG associated protein 1)
- MAPKAPK2 (MAPK activated protein kinase 2)
- PSMD9 (proteasome 26S subunit, non-ATPase 9)
- GUCA2B (guanylate cyclase activator 2B)
- RPN1 (ribophorin I)
- ACKR4 (atypical chemokine receptor 4)
- ACOT7 (acyl-CoA thioesterase 7)
- PRUNE1 (prune exopolyphosphatase 1)
- PSME2 (proteasome activator subunit 2)
- HTR3A (5-hydroxytryptamine receptor 3A)
- LSR (lipolysis stimulated lipoprotein receptor)
- ATXN1 (ataxin 1)
- BLOC1S1 (biogenesis of lysosomal organelles complex 1 subunit 1)
- NUS1P3 (NUS1 pseudogene 3)
- TP53BP1 (tumor protein p53 binding protein 1)
- ARHGAP26 (Rho GTPase activating protein 26)
- HROB (homologous recombination factor with OB-fold)
- B4GALT7 (beta-1,4-galactosyltransferase 7)
- IFNW1 (interferon omega 1)
- NAV2 (neuron navigator 2)
- HESX1 (HESX homeobox 1)
- STAT5B (signal transducer and activator of transcription 5B)
- APPBP2 (amyloid beta precursor protein binding protein 2)
- CALM1 (calmodulin 1)
- DAXX (death domain associated protein)
- H2BC5 (H2B clustered histone 5)
- EPB41L1 (erythrocyte membrane protein band 4.1 like 1)
- EIF5A (eukaryotic translation initiation factor 5A)
- EVA1B (eva-1 homolog B)
- LDHC (lactate dehydrogenase C)
- FLJ20712 (uncharacterized FLJ20712)
- CHIC2 (cysteine rich hydrophobic domain 2)
- CD47 (CD47 molecule)
- PPIA (peptidylprolyl isomerase A)
- HBB (hemoglobin subunit beta)
- NUP133 (nucleoporin 133)
- ARHGAP33 (Rho GTPase activating protein 33)
- FEM1B (fem-1 homolog B)
- DMPK (DM1 protein kinase)
- RADX (RPA1 related single stranded DNA binding protein, X-linked)
- C2CD2 (C2 calcium dependent domain containing 2)
- EGFR (epidermal growth factor receptor)
- SRCAP (Snf2 related CREBBP activator protein)
- DTX2 (deltex E3 ubiquitin ligase 2)
- KCNK5 (potassium two pore domain channel subfamily K member 5)
- KYAT3 (kynurenine aminotransferase 3)
- CEBPB (CCAAT enhancer binding protein beta)
- DEGS1 (delta 4-desaturase, sphingolipid 1)
- AVIL (advillin)
- DDX3X (DEAD-box helicase 3 X-linked)
- CD84 (CD84 molecule)
- CMA1 (chymase 1)
- ASB1 (ankyrin repeat and SOCS box containing 1)
- KCTD14 (potassium channel tetramerization domain containing 14)
- CD52 (CD52 molecule)
- CTTN (cortactin)
- PPFIBP2 (PPFIB scaffold protein 2)
- ACOX1 (acyl-CoA oxidase 1)
- MYL9 (myosin light chain 9)
- LHCGR (luteinizing hormone/choriogonadotropin receptor)
- LPCAT4 (lysophosphatidylcholine acyltransferase 4)
- EYA2 (EYA transcriptional coactivator and phosphatase 2)
- FAM131A (family with sequence similarity 131 member A)
- ATF7IP (activating transcription factor 7 interacting protein)
- ARHGAP32 (Rho GTPase activating protein 32)
- BTN3A1 (butyrophilin subfamily 3 member A1)
- RECK (reversion inducing cysteine rich protein with kazal motifs)
- BCL2A1 (BCL2 related protein A1)
- COMT (catechol-O-methyltransferase)
- FXR1 (FMR1 autosomal homolog 1)
- HGF (hepatocyte growth factor)
- ARFRP1 (ARF related protein 1)
- CLEC7A (C-type lectin domain containing 7A)
- PCM1 (pericentriolar material 1)
- EGOT (eosinophil granule ontogeny transcript)
- PIN1P1 (peptidylprolyl cis/trans isomerase, NIMA-interacting 1 pseudogene 1)
